Organism: Homo sapiens
Source: Enrichr library LINCS L1000 Chem Pert
Set type: genes differentially expressed after treatment with a drug or compound
Resource: https://clue.io/

Up-regulated or higher (72):
- AASS (aminoadipate-semialdehyde synthase)
- ACKR4 (atypical chemokine receptor 4)
- ADCY2 (adenylate cyclase 2)
- ANP32A (acidic nuclear phosphoprotein 32 family member A)
- ARHGAP25 (Rho GTPase activating protein 25)
- ASRGL1 (asparaginase and isoaspartyl peptidase 1)
- B4GALT4 (beta-1,4-galactosyltransferase 4)
- BCL2 (BCL2 apoptosis regulator)
- BCLAF1 (BCL2 associated transcription factor 1)
- BTF3P11 (basic transcription factor 3 pseudogene 11)
- C2CD5 (C2 calcium dependent domain containing 5)
- CA14 (carbonic anhydrase 14)
- CACNB2 (calcium voltage-gated channel auxiliary subunit beta 2)
- CACNG4 (calcium voltage-gated channel auxiliary subunit gamma 4)
- CACNG5 (calcium voltage-gated channel auxiliary subunit gamma 5)
- CAMK1G (calcium/calmodulin dependent protein kinase IG)
- CAT (catalase)
- CBLL1 (Cbl proto-oncogene like 1)
- CCDC25 (coiled-coil domain containing 25)
- CCL18 (C-C motif chemokine ligand 18)
- CCL25 (C-C motif chemokine ligand 25)
- CCR9 (C-C motif chemokine receptor 9)
- CD33 (CD33 molecule)
- CDH3 (cadherin 3)
- CDHR1 (cadherin related family member 1)
- CEP104 (centrosomal protein 104)
- CEP76 (centrosomal protein 76)
- CEP97 (centrosomal protein 97)
- CGA (glycoprotein hormones, alpha polypeptide)
- CHM (CHM Rab escort protein)
- CIB2 (calcium and integrin binding family member 2)
- CPD (carboxypeptidase D)
- DCAF10 (DDB1 and CUL4 associated factor 10)
- DCTD (dCMP deaminase)
- EAPP (E2F associated phosphoprotein)
- EDRF1 (erythroid differentiation regulatory factor 1)
- EI24 (EI24 autophagy associated transmembrane protein)
- ERLIN1 (ER lipid raft associated 1)
- FBXL12 (F-box and leucine rich repeat protein 12)
- GPC1 (glypican 1)
- HEBP1 (heme binding protein 1)
- HEY1 (hes related family bHLH transcription factor with YRPW motif 1)
- HKDC1 (hexokinase domain containing 1)
- HLTF (helicase like transcription factor)
- HOMER2 (homer scaffold protein 2)
- HSD17B11 (hydroxysteroid 17-beta dehydrogenase 11)
- HSPH1 (heat shock protein family H (Hsp110) member 1)
- HTR3A (5-hydroxytryptamine receptor 3A)
- IGHM (immunoglobulin heavy constant mu)
- KRTAP2-4 (keratin associated protein 2-4)
- LAP3 (leucine aminopeptidase 3)
- LDLRAD4 (low density lipoprotein receptor class A domain containing 4)
- LYRM1 (LYR motif containing 1)
- MPC2 (mitochondrial pyruvate carrier 2)
- NFATC3 (nuclear factor of activated T cells 3)
- NFATC4 (nuclear factor of activated T cells 4)
- PTK2B (protein tyrosine kinase 2 beta)
- RAC2 (Rac family small GTPase 2)
- RAP1GAP (RAP1 GTPase activating protein)
- SYK (spleen associated tyrosine kinase)
- TCERG1 (transcription elongation regulator 1)
- TCF7 (transcription factor 7)
- TLCD3A (TLC domain containing 3A)
- TMCO1 (transmembrane and coiled-coil domains 1)
- TRIM13 (tripartite motif containing 13)
- UMPS (uridine monophosphate synthetase)
- WNT7A (Wnt family member 7A)
- WSB2 (WD repeat and SOCS box containing 2)
- ZNF839 (zinc finger protein 839)
- ZNRF4 (zinc and ring finger 4)
- ZP2 (zona pellucida glycoprotein 2)
- ZRSR2 (zinc finger CCCH-type, RNA binding motif and serine/arginine rich 2)

Down-regulated or lower (103):
ACKR2, ADAMTS2, ADAMTS7, ADCY9, AKR1C1, AKTIP, ANK2, APOA1, ARHGAP19, ARHGAP22, ATP2A3, AURKA, BMAL1, BRAP, BRD3OS, BZW1, C6orf62, CACNA1I, CACNB1, CALU, CBR3, CCL5, CDK10, CEP135, CEP57,
CFLAR, CNIH1, COLGALT2, COPS8, CRB1, CTAG2, CYTH1, DCP1A, DHRS2, DKK3, DNASE2, DNPH1, DPY19L2P2, DSN1, DTNB, ECEL1, EED, EGFR, EHMT1, ETF1, EVL, FBXO5, FEZ2, FGA, FXYD6,
GATA2, H2AC4, H4C4, HOXB8, ICE1, ID4, IGFBP1, IPO13, IQCH, ITCH, ITGB4, KCNJ16, KDELR2, KIR3DL1, KIR3DX1, KLK13, KNOP1, LDAH, LINC01565, LLPH, MAP2K5, NFIL3, NFX1, NHLRC2, NR2E3,
NRG1, NRIP2, NRIP3, OR10J1, PEX11A, PHKB, PIGF, PPIC, PPID, PPP1CA, PSMD2, PTPN13, PVALB, PVR, RRN3, SHTN1, TCEA2, TEAD3, TGFB1, TGM1, TNFRSF21, TOX4, WASHC4, ZFAND5, ZWILCH,
ZWINT, ZXDB, ZXDC

Gene set: CPC001 HCC515 6H-cucurbitacin i-10.0
